Organism: Mus musculus
Source: Enrichr library RNA-Seq Disease Gene and Drug Signatures from GEO
Set type: genes differentially expressed between conditions of a GEO RNA-seq study
Resource: http://www.ncbi.nlm.nih.gov/geo/

Up-regulated or higher (499):
Rps3a2, Rps27rt, Nfkbia, Rack1, Ighv1-59, Nucb2, Canx, Cd81, Copa, Snn, Lrp10, Tcf4, Smap2, Rpl26, Hvcn1, Rpl8, Hnrnpk, Pdia3, Edem2, Klf2, Hnrnpu, Tmsb4x, Igkv10-94, Rpl35, mt-Nd6,
Rplp2, Ighg2b, Igkv3-10, Vcp, Ly6e, Ctsh, Grap, Rpsa, Os9, Pkm, Shisa5, Ddost, Clic1, Fth1, Lamp1, Spcs3, Rpl36al, Gm9794, Ifi211, Cybb, Actr3, B2m, Prdx1, Dnaja1, Morf4l1,
Rps13, Rasgrp3, Surf4, Zfp36, Cap1, Atp5f1a, Tle5, Rpl21, Ighv2-5, Rps5, Igkv6-15, Atp5f1b, Cox7a2l, Uba52rt, Sdc1, Plac8, Igkv2-137, Rpl18, Rpl36, Iglc2, Igkv2-109, Rps19, Pfdn5, Ppia, Sel1l,
Eif3f, Actb, Coro1a, Btg2, Uba1, Laptm5, Rpl37rt, Rps10, Ywhaz, Samhd1, Rps16, Hnrnpf, Eef1a1, Cfl1, Rac2, H2-Q7, Rbm3, Igkv5-48, Ganab, Cd74, Cdc42, Ptp4a2, mt-Nd2, Fcmr, Eif4g2,
Rps7, Ier5, Rpl28, Pml, Ighv3-4, Ighv2-9-1, Itm2b, H2-Ab1, Rps26, Sell, Eif4a1, Tmed2, Tln1, Sdf4, Mt1, Gpx1, Rps15, Rpl12, Rpn1, Rpl18a, Igkv14-100, Pfn1, Ptprc, Igkv12-41, Tmed10,
Rps3, Ighv1-82, Nsa2, Pabpc1, Rps23-ps1, Iqgap1, Rps16-ps2, Cep85, Rps24, Man1a, Nme2, Spcs2, Aldh2, Gm15500, Rpl32, Fau, Rpn2, Hspa8, Serpina3g, Actr2, Itgb7, Spn, Igkc, Jchain, Rps14,
Eif1, Actg1, Lman2, mt-Cytb, Cdc42se2, Unc93b1, Pim2, H2-Aa, Pdia6, Rpl23a, Serinc3, Hsp90b1, Tmem176a, Igkv4-86, Rps12-ps3, Il16, Rplp0, Syngr2, Pdia4, Rpl15, Rpl29, Fos, Nucleolin, Slpi, Hspa5,
Rps3a1, Nucb1, Fcrla, Psme1, Serbp1, Capzb, Eef2, Serf2, Ly6a, Ctsz, Selenot, Rpl38, Limd2, Lcp1, Ppib, Napsa, Rpl36a, Gpx4, Ftl1, Rap1b, Arf4, Rps18, mt-Nd4, Dnajc3, Gm15427,
Rasa3, Naca, Rpl15-ps3, Evi2a, Itga4, Miga1, Vars1, Hnrnpa3, Igkv3-4, Gm10275, Ucp2, Tmsb10, mt-Nd5, Wdfy4, Aldoa, Cd52, Btla, Arhgdia, Calr, Rpia, Atp2a3, Akr1a1, Dnajc7, Igkv17-121, Stt3b,
St8sia6, Hyou1, Gdi2, Mzb1, Rps28, Ssr3, Cmah, Cd164, Tmem123, Rpl34, H2-Ob, Ighv3-1, Rpl10-ps3, Oaz1, Ly6d, Stt3a, Pld4, Spint2, Rpl35a, Ube2j1, Igkv19-93, H3f3b, Ddx5, Rpl7a, mt-Co2,
Capg, mt-Co1, Arf1, Dock2, Cyb561a3, Sec11c, Grn, Igkv6-14, Ctsc, Rpl11, Ms4a1, Pafah1b3, Calm1, Serp1, Cltc, Psmb8, Rnase6, Igkv8-30, Mob1a, mt-Nd3, Il2rg, Rps27, mt-Nd1, Eif5a, H2-T23,
Ssr4, Ube2d3, Gnai2, Rplp1, Rps25, Rps21, Ptma, Mef2c, Igkv9-124, Mbnl1, Ctss, Sod1, Anxa6, Eif4b, Sec61a1, Npm1, Flna, Eif4a2, Tpt1-ps3, Ybx1, Tmem154, Rnaset2b, Tpt1, Tspan13, Nop53,
Rabac1, Eno1, Cd180, Gimap6, Herpud1, Creb3l2, Tm9sf3, Igkv10-96, Eif3h, Igkv1-99, Rpl10a, Rpl10a-ps1, Manf, Hsp90aa1, Igkv6-25, Igkv5-37, Cxcr4, mt-Co3, Pim1, Eef1g, Snd1, Hmox1, Cyfip2, Rps17, Scd1, Msn,
Ly86, Ubb, Psap, Cox4i1, Rpl5, Ddb1, Rps6-ps4, Ptp4a3, Rps23, Ikzf1, Rps27a, H2-Eb1, Ctsb, Arhgdib, Etnk1, Rpl30, Ighv1-76, Gm29216, Ubc, Gnas, Rps8, Rpl28-ps1, Ikzf3, Rap1a, Tram1,
Rpl23, Ighv1-42, Gm9843, Rpl13, Rps2, Rapgef1, Gm10163, Eef1b2, Cyba, Rps29, Tnfrsf13b, Cst3, Lars2, Rpl10, Cnbp, Gm12918, Hsp90ab1, Uggt1, Ighv1-66, Lyz2, Zmiz2, Ppp1ca, Rps4x, Igkv13-85, Man2b1,
Ywhaq, Rps9, Tgoln1, Sh3bgrl3, Csde1, Cnp, Btf3, Igkv15-103, Arpc2, H2-D1, Ighv2-2, H3f3a, Hnrnpa2b1, H2-K1, Ccni, Igkv14-111, Itm2c, Eif3e, Zbtb20, Ighv2-6, Nek7, Gimap4, Lsp1, Prg2, Iglv3,
Rpl9, Capza1, Rpl37a, Tmem176b, Rps20, Npc2, Igkv1-135, Slamf7, Dazap2, Mtdh, Igkv12-98, Sqstm1, Igkv8-21, Rpl6, Gabarap, Rps6, Spib, Rpl37, Igkv3-12, Rnh1, P4hb, Gm2a, Gm7536, Mcl1, Ighg2c,
Rpl27-ps3, Tubb5, Ddx6, Sdha, Myl12b, Cd37, Rpl19, Gpi1, mt-Atp6, Rpl4, Txnip, Slc25a3, Pou2af1, Pcbp2, Igkv6-20, Rpl39, Rpl41, Chd9, Rps15a, Rpl35rt, Swap70, Arf6, Vim, Gapdh, Igkv4-63,
Mgat1, Tmbim6, Ctso, Bmi1, Sub1, Rps7-ps3, Ptpn6, Ltb, Rpl22, Gm4332, Igkv6-32, Cd53, Ly6c2, Srgn, Mdh1, Rtn4, Rps12, Rpl27, Ighv1-52, Gm10288, Reln, Derl1, Rpl14, Csk, Gns,
Grb2, Tapbp, Zfp36l1, Rpl13a, Rpl17, Fut8, Rpl31, Rhoa, Rps11, Slc25a5, Rpl3, Uba52, Myl6, St6gal1, Rpl7, Cd79b, Rpl24, Rpl27a, Arpc1b, Spcs1, Tuba1b, Txndc11, Clic4

Down-regulated or lower (499):
Mras, Hcar2, Cd209f, C4b, Mgst1, Speer1g, Ighv1-85, Gm38317, Pgam1-ps2, Lat, Dmpk, Igkv1-110, Tspan4, Txndc5, Wdfy3, Vav3, Cd109, Igkv1-117, Gm2223, Ccna2, Gfi1, Cst6, Cbr2, Ighv8-13, Slc1a3,
Dsel, Nes, Steap4, Alpl, Igkv4-53, Kctd12b, Mboat2, Ighv13-2, Ska3, Fpr1, Ngp, Spta1, Kif11, Gpd1, Ppp1r9a, Cela1, Speer1d, Abcc3, Ckb, Aurkb, Fhdc1, Pdzk1, H2ac18, Ighv12-3, Glul,
Cpd, RP23-145I16, Sox6, Top2a, Gm12033, Gpr160, Pvrig, Aatk, Gpx3, Kitl, Bub1, D6Ertd527e, Myo10, Chil3, Scamp5, Usp44, Cdh23, Ighv2-4, Slc45a3, Cr2, Slc3a2, Susd2, Chrna10, Igkv12-44, Ighv5-9-1,
Slc7a8, Cd209g, Large1, Dynlt1-ps1, Ighv5-6, Ighv1-47, Sash1, Wipi1, RP23-9C19, Mef2b, Ighv1-46, Ighv4-1, Papln, Siglec1, Ctsf, Atp6-ps, Aqp1, Itih5, Gm28438, Cxadr, Dlgap5, Epb41l3, Parpbp, Kif4, Paqr9,
Ighv2-8, Dysf, Jup, Retnlg, Trf, Ighv9-3, Ighv1-78, Mmp9, Tfrc, Cryba4, Ighv1-84, Ighv1-9, Ighv6-6, Ighv8-12, Igkv8-27, Oscar, Pira2, Igkv1-133, Iigp1c, Igkv4-55, Cfap251, Ighv1-26, Plxna3, Plk1, Igkv12-46,
Ighv3-6, Ighv3-3, Atp6v0a1, Fgf1, Stk39, Dock4, St6galnac2, Foxm1, Kcnj16, Igkv2-116, Rrm2, Kif14, Tpst2, Igkv17-127, Gm20422, Adcy3, Ighv5-4, Dcstamp, Ca2, Gna15, Ighv2-9, Ighv1-39, Ighv1-67, Adam11, Ighv7-3,
Ighv8-6, Rab3il1, Gm42543, Ighv9-4, Slc15a2, Tmed6, Igkv20-101-2, Ighv11-2, Stab1, Ighv7-1, Anxa11, Lgals3bp, Mrc1, Alox5, Hpgds, Nuggc, Tle2, Igkv8-19, Ighv1-43, Igkv8-24, Igkv5-39, Ighv6-5, Ighv5-2, Igkv3-7, Ighv1-13,
Tgm1, Oas2, Pou2af3, Ighv1-55, F13b, Gas6, Ackr3, Alas2, Hpgd, H1f0, Tpx2, Itga1, Ncald, Enam, P2ry13, Mmp8, Ighg1, Ighv1-73, Rgl1, Ddx60, Gm8836, Egln3, Cd177, Palm3, Zbtb47,
Ighv1-5, Gm5340, Bbs9, Inhbb, Adss1, Ighv10-1, Megf9, Gm28661, Mmp27, Igkv18-36, Selenop, Chp2, Iglv2, Ighv8-8, Gm7887, Ighv8-11, Ccr3, Igkv4-56, Nxpe5, Ighv1-62-2, Creg2, Ighv2-7, Igkv8-28, Gm4294, Galnt2,
Igkv10-95, Ticrr, Sapcd2, Frmd4b, Igkv1-131, Aspm, Nrip1, Kcnk13, Tigit, Lima1, Diaph3, Arhgap6, Erbb2, Pald1, Ighv1-15, Igkv4-73, Gm10241, Slc16a9, Gm2541, Trpm2, Cd163, Gask1b, Lpl, Ank1, Pgam2,
Ighv1-53, Slc16a7, Ighv1-38, Vstm4, H1f2, Ighv1-7, Agap1, Hemgn, Iglc1, Myo1d, Xrcc3, Kat2b, Fmnl2, Ighm, Tmem26, Stab2, Iglv1, Ighv8-9, Gata1, Dmtn, Slc7a3, Pilra, Sema6d, Igkv3-2, Ighv7-4,
Ighv1-11, Gm10359, Tuba3b, Frmpd2, Ncaph, Ighv8-2, Npl, Akap6, Axl, Gm12191, Ighv2-6-8, Igkv4-79, Dusp4, Cip2a, Ighg3, Nid2, 1810049J17Rik, Cd93, Ighv1-31, Gm5884, Samd4, Ccdc141, Ighv6-7, Ces2g, Csmd1,
Trp73, Rhd, Aplp1, Igkv5-45, Ighv1-72, Cd302, Plekhh3, Igkv4-90, Igkv13-84, Gadd45b, Kcna3, Ighv8-5, Trim10, Cited4, Igkv4-61, Igkv14-126, Igkv3-3, Trp53inp1, Crip2, Epb42, Slc4a1, Myo9a, Ctsk, Ptgs1, Fcna,
Igkv4-59, Igkv4-74, Ptprm, Col14a1, Ltf, Timp2, Fkbp11, Ly6a2, Spon1, Pilrb1, Spic, Tsku, Igkv4-54, Igkv5-43, Gm21985, Tdg-ps2, Ighv1-19-1, Slc9b2, Tmcc2, GM20425, Gm13835, Igkv1-132, Pmp22, Hebp1, Irs2,
Ighv3-5, a, Itgad, Tbxas1, Clspn, Igkv4-91, Igf1, Ighv6-3, Ighv1-69, Mmp25, Folr2, Slc7a2, Fads2, Ighv5-17, Slc22a23, Pycr1, Adhfe1, H2ac19, Galnt6, Mafb, Kcna2, Ighv1-36, Espl1, Ighv1-80, Nos1,
Arhgap19, Slco2b1, Igkv4-57-1, Plxna4, Gm15429, Igkv6-17, Ggh, Lrrc39, Ighv1-12, Slc16a6, Tmem119, Ttyh2, Ighv5-12, Gm7334, Rgcc, Gypa, Psat1, Lrrn3, Lrp1, Cd4, Vcam1, Pik3cg, Ighv1-77, Ighv9-2, Treml6,
Rflnb, Fam221a, Igkv4-57, E2f8, Cmbl, Igkv4-78, Slc40a1, Igkv12-38, Igkv7-33, Thrb, Gm5940, Bcl2l1, Timd4, Fcgrt, Cdk1, Kif22, Edem1, Ighv1-64, Igkv4-51, Chrnd, Ighv1-22, Gfra2, Cpe, Ighv1-62-3, Kcnj10,
Igkv4-92, Fads3, Rhag, Igkv8-18, Gpnmb, Depdc1a, Camk2b, Slc25a34, Kit, Rims3, S100a9, Sptb, Sgpp2, Galnt3, Gm4202, Atp1b1, Hsd11b1, Mrap, Stmnd1, H2-T24, Sort1, Lrp12, Ighv1-4, Igkv9-129, Igha,
Dab2, Slc9a9, Ighv1-19, Pla2g2d, CAAA01093158, Ighv5-16, Ighv5-12-4, Btnl6, Maf, Abcb1b, Speer1h, Mertk, Ighv10-3, Gm12671, Ighv14-2, Grhl3, Chac1, Dgkg, Dip2c, Ighv1-50, Matn2, Pilrb2, Gm8848, Ighv1-71, Igkv4-70,
Ighv2-3, GM26602, Thbd, Cd5l, Tgfb2, Gm9845, Ccnb1, Arsg, Ifi44, Tal1, Ighv1-74, Crybb1, Mpzl1, Hmmr, Slco4c1, Actn1, Kif18b, Clec2g, Igkv6-23, Rnf144b, Ube2c, Sgo2a, Ighd, Cdc20

Gene list: Blimp1 Bone marrow knockout GSE70981
Study: GSE70981
